Silenced gene: ETV3
Species: Homo sapiens
Database: CM4AI KOLF21J CRISPRi Gene Perturbation Atlas, Harmonizome

Up-regulated genes (185):
AASDHPPT ABCD1 ACSL5 ACVRL1 ADAM7 AGO2 AMTN ANGPTL5 ANKRD37 ANKRD55 ANXA1 ANXA9 APOBEC3A APOL3 ARHGAP40 ASB12 ATP6V0E2 AVPR1A BPIFC C10orf71 C15orf62 C8G C8orf74 CALHM3 CASQ2
CATIP CCDC17 CCDC196 CCDC9B CD5 CDKN2A CENPC CHST5 CMSS1 COL6A3 CRAT CRYZL2P-SEC16B CSAG1 CTAGE15 CYP27B1 CYP2D6 CYP4F12 CYTH3 DBX2 DEUP1 DIPK2B DLL4 DLX4 DSG1 ELFN2
ELOA2 EPC1 ETV3L EXOC3L4 F2RL3 FAM221B FCRL3 FGF7 FKTN FOXG1 FOXP3 GFI1B GFPT2 GIPC3 GNA14 GOLGA8N GPR151 GRIN1 GRXCR1 HHLA2 HOXD1 HUS1B IGFBP1 IL10RA IL12A
IL23R IL2RA IMPG1 IRS4 ISM2 ITCH KCNA7 KCNE4 KPNA1 KRT20 LGALS14 LITAFD LOC124903317 LRFN2 LRRC45 MAB21L3 MAG MCCD1 MEIG1 MEOX1 MORF4L1 MRLN MRPS22 MYPN NAA11
NPHS2 NPIPA8 NR4A3 NSD1 NT5C1A NTRK2 OLIG2 OR4D9 OR5K1 OR6C75 OR8A1 OR9H1 OSBPL11 OTOR PCDH7 PCDHGB7 PDC PDK3 PEAK3 PEAR1 PIK3IP1 PLA2G2C PLA2G4D PLAAT2 PLEKHG4B
PLGLB2 PLPP4 POTEF POU4F3 PPP1R3A PPP1R3G PPP1R9A PRICKLE4 PRPH PRR20G PSMD3 PTPRH QNG1 RANBP3L RAPH1 RDH8 RFPL3 RGS4 ROBO4 RTN4RL1 SAXO1 SELENOK SGCG SHISA8 SLC18A1
SLC22A6 SLC23A1 SLC34A1 SLC6A13 SLC6A4 SMIM5 SMPD1 SPATA25 SPRR2A SYF2 TBX20 TBX3 TDO2 TDRD10 TDRD6 TECRL TFE3 THTPA TIPE2 TLR1 TMEM63B TPTE TRIM63 TSPAN33 TTLL8
UBXN10 UPB1 WDR87 WEE2 WFDC6 XAF1 YIPF7 ZFYVE28 ZMYND10 ZNF324B
